Gene list: testosterone mus musculus gpl8321 gse13388 chdir
Species: Mus musculus
Database: Enrichr library Drug Perturbations from GEO 2014
Study: GSE13388
Set type: genes differentially expressed after treatment with a drug or compound
Resource: http://www.ncbi.nlm.nih.gov/geo/

Up-regulated or higher (121):
Slc27a2, Adipor2, Hint1, Acat1, Cntd1, Gm5805, Xist, Mug1, Atp5mk, Manf, Ca3, Dnase2a, Rps27l, Xbp1, Klf9, Aldh1a1, Calr, Ndufa3, Arl6ip1, Ces3b, Dbi, Uqcrb, Hsd3b5, Rpl38, Tdo2,
Hspa5, Rpl39-ps1, Vmp1, Rpl23, Cyp2c29, Ugt2b5, Apob, Cox5a, Rpn1, Cox6a1, Cyp4v3, LOC630855, Zfp526, Serpina12, Glyat, Retsat, Cyp2d10, Mug2, Errfi1, Csad, Lpin1, Tsc22d1, Cyp4a14, Txnl1, Tuba4a,
Ndufa1, Glo1, Adh4, Cyp7b1, Akr1c14, Aox3, Keg1, Ces1d, Rps27a, Comt, Rps20, C8b, GM19820, LOC100048884, Canx, Acaa1a, Hsd3b3, Tmt1a, Ces2a, Rps29, Cyp4a12a, Slco1a1, Hao1, Phyh, Scp2,
Slco1b2, Chpt1, Hadhb, Ephx1, Mtmr11, 4933429H19Rik, Nudt7, Fabp1, Selenbp1, Rpl14, Ephx2, Rpl30, Cycs, Creg1, Akr1a1, Cat, Gclc, Sod1, Serp1, Lpin2, Rpl34, Sephs2, Pdhb, Hhex, Eif4g2,
Rpl13, Phlda1, C6, 4932703K07Rik, Acsl1, Cox6c, Psmc4, Ghr, Acaa1b, Hsd3b7, Ugt2b1, Morf4l1, C9, C8a, Ugt3a2, Abcd3, Cox7a2, Cyp3a11, Pabpn1, Ttc39c, Serpina1e
